Organism: Homo sapiens
Source: Harmonizome dataset LINCS L1000 CMAP Signatures of Differentially Expressed Genes for Small Molecules
Set type: small molecule perturbation
Association: gene-small molecule associations by differential expression of gene following small molecule perturbation
Measurement: gene expression by L1000 assay

Increased expression (50):
- 1060P11.3
- AREG (amphiregulin)
- ARL4C (ARF like GTPase 4C)
- BCL11A (BCL11 transcription factor A)
- CCN3 (cellular communication network factor 3)
- CD24 (CD24 molecule)
- CD74 (CD74 molecule)
- CDCP1 (CUB domain containing protein 1)
- CLIC5 (CLIC family member 5)
- COL4A5 (collagen type IV alpha 5 chain)
- CXADR (CXADR cell adhesion molecule)
- CXCL14 (C-X-C motif chemokine ligand 14)
- CXCL8 (C-X-C motif chemokine ligand 8)
- EFNB2 (ephrin B2)
- F2RL1 (F2R like trypsin receptor 1)
- FAM3C (FAM3 metabolism regulating signaling molecule C)
- FAS (Fas cell surface death receptor)
- FCGR2B (Fc gamma receptor IIb)
- FZD7 (frizzled class receptor 7)
- GPNMB (glycoprotein nmb)
- GPX3 (glutathione peroxidase 3)
- HILPDA (hypoxia inducible lipid droplet associated)
- IGF1 (insulin like growth factor 1)
- IGFBP5 (insulin like growth factor binding protein 5)
- IL1R2 (interleukin 1 receptor type 2)
- LAMP5 (lysosome associated membrane protein 5)
- MAF (MAF bZIP transcription factor)
- MAFB (MAF bZIP transcription factor B)
- MEF2C (myocyte enhancer factor 2C)
- MXRA5 (matrix remodeling associated 5)
- NEU1 (neuraminidase 1)
- PMAIP1 (phorbol-12-myristate-13-acetate-induced protein 1)
- PPIF (peptidylprolyl isomerase F)
- PRKCQ (protein kinase C theta)
- PSPH (phosphoserine phosphatase)
- PTPRO (protein tyrosine phosphatase receptor type O)
- RBM47 (RNA binding motif protein 47)
- RRAGD (Ras related GTP binding D)
- SERPINF1 (serpin family F member 1)
- SLC39A4 (solute carrier family 39 member 4)
- SLC5A3 (solute carrier family 5 member 3)
- SLIT2 (slit guidance ligand 2)
- SOX4 (SRY-box transcription factor 4)
- SPON1 (spondin 1)
- STX3 (syntaxin 3)
- TDO2 (tryptophan 2,3-dioxygenase)
- TGFB3 (transforming growth factor beta 3)
- TIAM1 (TIAM Rac1 associated GEF 1)
- TLE1 (TLE family member 1, transcriptional corepressor)
- TWIST1 (twist family bHLH transcription factor 1)

Decreased expression (54):
ADA2, AKR1B10, ASNS, ATP1B1, BASP1, C2CD5, CAMK2N1, CAV1, CBR3, CCN1, CD59, CDKN2C, CEACAM6, DEPP1, DKK3, EFEMP1, EIF5A, FSTL1, GADD45B, GSDME, HERPUD1, HMGB2, ID1, ID3, IGFBP7,
IGHM, IGKV1-5, IGL, IGLJ3, JCHAIN, KRT7, MAOA, MARCKS, NQO1, NUSAP1, PEG3, PFN2, PPP1R3C, PSRC1, PTX3, PXDC1, RFTN1, RRM2, S100P, SERPINB2, SERPINE1, SERPINE2, SLC1A4, SLC4A4, SRGN,
TGFB1I1, TM4SF1, UGDH, VOPP1

Set: BRD-K16189898_CHIR-99021_HS578T_24_h_10_um
